# CPC020 A549 6H-depo-medrol-10.0

Organism: Homo sapiens
Source: Enrichr library LINCS L1000 Chem Pert
Set type: genes differentially expressed after treatment with a drug or compound
Resource: https://clue.io/

Up-regulated or higher (88):
- ABCD3 (ATP binding cassette subfamily D member 3)
- ABI2 (abl interactor 2)
- ACAA2 (acetyl-CoA acyltransferase 2)
- ACO2 (aconitase 2)
- ADAP1 (ArfGAP with dual PH domains 1)
- ADH5 (alcohol dehydrogenase 5 (class III), chi polypeptide)
- ADRA1A (adrenoceptor alpha 1A)
- ANP32A (acidic nuclear phosphoprotein 32 family member A)
- ANXA7 (annexin A7)
- AP1M2 (adaptor related protein complex 1 subunit mu 2)
- AP2S1 (adaptor related protein complex 2 subunit sigma 1)
- ARFIP1 (ARF interacting protein 1)
- ARID4B (AT-rich interaction domain 4B)
- ARID5B (AT-rich interaction domain 5B)
- ARPC2 (actin related protein 2/3 complex subunit 2)
- ASAP2 (ArfGAP with SH3 domain, ankyrin repeat and PH domain 2)
- ASCC3 (activating signal cointegrator 1 complex subunit 3)
- ATG9A (autophagy related 9A)
- ATOX1 (antioxidant 1 copper chaperone)
- AURKA (aurora kinase A)
- BCAN (brevican)
- BLTP1 (bridge-like lipid transfer protein family member 1)
- BTBD2 (BTB domain containing 2)
- BTF3P11 (basic transcription factor 3 pseudogene 11)
- BUB1 (BUB1 mitotic checkpoint serine/threonine kinase)
- C11orf71 (chromosome 11 open reading frame 71)
- CAPN10 (calpain 10)
- CAPZA2 (capping actin protein of muscle Z-line subunit alpha 2)
- CCDC59 (coiled-coil domain containing 59)
- CCDC7 (coiled-coil domain containing 7)
- CCKBR (cholecystokinin B receptor)
- CCNB2 (cyclin B2)
- CDC14B (cell division cycle 14B)
- COLGALT2 (collagen beta(1-O)galactosyltransferase 2)
- COPZ2 (coat protein complex I subunit zeta 2)
- COX7C (cytochrome c oxidase subunit 7C)
- CPA2 (carboxypeptidase A2)
- CREB3L1 (cAMP responsive element binding protein 3 like 1)
- CTAGE11P (CTAGE family member 11, pseudogene)
- CTSE (cathepsin E)
- CYTH1 (cytohesin 1)
- DCAF6 (DDB1 and CUL4 associated factor 6)
- DIPK2B (divergent protein kinase domain 2B)
- DNM1L (dynamin 1L)
- DSP (desmoplakin)
- DTNB (dystrobrevin beta)
- ECE2 (endothelin converting enzyme 2)
- EHD2 (EH domain containing 2)
- ELK1 (ETS transcription factor ELK1)
- EPS15 (epidermal growth factor receptor pathway substrate 15)
- FLT1 (fms related receptor tyrosine kinase 1)
- FRZB (frizzled related protein)
- FZD9 (frizzled class receptor 9)
- GAP43 (growth associated protein 43)
- GTF2H2B (general transcription factor IIH subunit 2B (pseudogene))
- HEMK1 (HemK methyltransferase 1, mitochondrial release factors N(5)-glutamine)
- HNRNPH2 (heterogeneous nuclear ribonucleoprotein H2)
- HNRNPL (heterogeneous nuclear ribonucleoprotein L)
- IFT81 (intraflagellar transport 81)
- IL16 (interleukin 16)
- INPP5B (inositol polyphosphate-5-phosphatase B)
- LAP3 (leucine aminopeptidase 3)
- LGI1 (leucine rich glioma inactivated 1)
- LMF2 (lipase maturation factor 2)
- NALF2 (NALCN channel auxiliary factor 2)
- NET1 (neuroepithelial cell transforming 1)
- NPHP4 (nephrocystin 4)
- PAGR1 (PAXIP1 associated glutamate rich protein 1)
- PMP22 (peripheral myelin protein 22)
- PPFIBP1 (PPFIB scaffold protein 1)
- PPFIBP2 (PPFIB scaffold protein 2)
- PPIA (peptidylprolyl isomerase A)
- PRCP (prolylcarboxypeptidase)
- RETSAT (retinol saturase)
- SLC5A6 (solute carrier family 5 member 6)
- SMYD3 (SET and MYND domain containing 3)
- SORBS3 (sorbin and SH3 domain containing 3)
- SYT11 (synaptotagmin 11)
- TERF2IP (TERF2 interacting protein)
- TMCC1 (transmembrane and coiled-coil domain family 1)
- TRIM13 (tripartite motif containing 13)
- USP1 (ubiquitin specific peptidase 1)
- ZNF783 (zinc finger protein 783)
- ZNF787 (zinc finger protein 787)
- ZNF79 (zinc finger protein 79)
- ZNHIT2 (zinc finger HIT-type containing 2)
- ZNHIT3 (zinc finger HIT-type containing 3)
- ZNHIT6 (zinc finger HIT-type containing 6)

Down-regulated or lower (67):
- AAK1 (AP2 associated kinase 1)
- ABCA6 (ATP binding cassette subfamily A member 6)
- ACSL5 (acyl-CoA synthetase long chain family member 5)
- ADCY2 (adenylate cyclase 2)
- ADGRB3 (adhesion G protein-coupled receptor B3)
- AGER (advanced glycosylation end-product specific receptor)
- AGPAT1 (1-acylglycerol-3-phosphate O-acyltransferase 1)
- AKT1 (AKT serine/threonine kinase 1)
- AMACR (alpha-methylacyl-CoA racemase)
- ANK1 (ankyrin 1)
- ANK2 (ankyrin 2)
- ANKRD2 (ankyrin repeat domain 2)
- ARHGAP26 (Rho GTPase activating protein 26)
- ARHGAP35 (Rho GTPase activating protein 35)
- ARL3 (ARF like GTPase 3)
- ARMC9 (armadillo repeat containing 9)
- ASMT (acetylserotonin O-methyltransferase)
- ASS1 (argininosuccinate synthase 1)
- ATP6V0E1 (ATPase H+ transporting V0 subunit e1)
- BBIP1 (BBSome interacting protein 1)
- BCR (BCR activator of RhoGEF and GTPase)
- BRD3OS (BRD3 opposite strand)
- BTBD7 (BTB domain containing 7)
- CARMIL1 (capping protein regulator and myosin 1 linker 1)
- CBLB (Cbl proto-oncogene B)
- CCDC15 (coiled-coil domain containing 15)
- CD24 (CD24 molecule)
- CD7 (CD7 molecule)
- CDC45 (cell division cycle 45)
- CDKN2D (cyclin dependent kinase inhibitor 2D)
- CEP76 (centrosomal protein 76)
- CLDN7 (claudin 7)
- CRB1 (crumbs cell polarity complex component 1)
- DECR2 (2,4-dienoyl-CoA reductase 2)
- DICER1 (dicer 1, ribonuclease III)
- DLEC1 (DLEC1 cilia and flagella associated protein)
- DNAJC4 (DnaJ heat shock protein family (Hsp40) member C4)
- DOCK6 (dedicator of cytokinesis 6)
- FAM149A (family with sequence similarity 149 member A)
- FPR2 (formyl peptide receptor 2)
- FPR3 (formyl peptide receptor 3)
- FZR1 (fizzy and cell division cycle 20 related 1)
- GDPD5 (glycerophosphodiester phosphodiesterase domain containing 5)
- GFI1B (growth factor independent 1B transcriptional repressor)
- GJA5 (gap junction protein alpha 5)
- GOLGA2 (golgin A2)
- GPRASP3 (G protein-coupled receptor associated sorting protein family member 3)
- GYG2 (glycogenin 2)
- GYPB (glycophorin B (MNS blood group))
- HLA-DQB1 (major histocompatibility complex, class II, DQ beta 1)
- IDUA (alpha-L-iduronidase)
- LMX1B (LIM homeobox transcription factor 1 beta)
- MAN2B1 (mannosidase alpha class 2B member 1)
- NPR2 (natriuretic peptide receptor 2)
- OGFRL1 (opioid growth factor receptor like 1)
- PARP2 (poly(ADP-ribose) polymerase 2)
- PRB1 (proline rich protein BstNI subfamily 1)
- PYY (peptide YY)
- RAC2 (Rac family small GTPase 2)
- RPP38 (ribonuclease P/MRP subunit p38)
- SERPINA6 (serpin family A member 6)
- SH3BP5 (SH3 domain binding protein 5)
- TFDP1 (transcription factor Dp-1)
- TRAM2 (translocation associated membrane protein 2)
- TSPAN4 (tetraspanin 4)
- XBP1 (X-box binding protein 1)
- ZSWIM1 (zinc finger SWIM-type containing 1)
